Organism: Homo sapiens
Source: Enrichr library LINCS L1000 Chem Pert
Set type: genes differentially expressed after treatment with a drug or compound
Resource: https://clue.io/

Up-regulated or higher (71):
AAGAB, AAK1, ABCA5, ABCC6, ABCC8, ACKR4, ADH5, AGRN, AMDHD2, APBB2, APOE, ARFGAP2, ARHGAP19, ARID5B, ATP2C1, BABAM2, BIN3-IT1, C5, C6orf47, CAPN10, CAV1, CCDC144A, CD40, CD84, CDC45,
CFLAR, CHRD, CIB2, CLCN7, CLCNKB, CLDN8, COX7A2L, CTBP2, CXCL10, CXCL11, CYP2R1, DCAF7, DNMT3L, DOCK6, DUT, DYNLL1, ECHS1, EDEM3, EN2, EPN2, F8, FERMT2, GNAT1, HEXA, HNRNPA3,
IL6ST, ITGA7, ITIH4, KCND3, LRBA, ME2, MNAT1, MOG, MPP3, NFYA, NPRL3, NUP210, P2RY13, PLS1, PROS1, PTPN2, SHTN1, SOS2, STX16, WSB1, ZNF451

Down-regulated or lower (120):
ABHD2 ACTR5 ADAM5 ADRB2 AKT1 ALDH18A1 AMH ANKHD1 AOX1 APAF1 ARHGAP26 ARL1 ARMC8 ART3 ATP5MJ ATRX BCKDHB BCL7A BEX4 BTN3A1 C19orf53 C2CD2 C6orf62 C7 CAPN2
CASP7 CCDC33 CCDC40 CCKBR CCNH CD47 CD84 CDKL5 CDKN2D CENPC CEP135 CES3 CETN3 CHIC2 CHRNA4 CIAO3 CLCA1 CLK4 CNOT4 COA1 COBLL1 CRISP3 CRK CRYBB1 CTTN
DAXX DCP1A DCPS DDR2 DEGS1 DENR DPY19L2P2 DPYS DRD3 DUSP3 EED EFCAB14 EGFR EML3 FERMT2 FGFR2 FOLH1 GABRG2 GFI1B GK GOLPH3L GRK3 GUCY1A2 HAUS6 HFE
HGF HHLA1 HLA-DRA HPGDS IKBKE IL1B INAVA JMJD6 KDSR KIFBP LAGE3 LINC00652 LRRC41 LSR MLLT11 MYL9 NGRN NR4A2 NRG1 OXCT1 PAFAH1B3 PAGR1 PIP4K2B PLEKHH3 PRR5
PSME2 PSMG1 PTPRK RAI14 RBM15B RPL39L RRP12 SHB SMNDC1 SNCA SNHG20 SPTAN1 STAT5B TGFBR2 TIMM17B TPD52L2 TRAPPC13 TSLIG2 UBE3B ZC2HC1C

Set: CPC014 VCAP 24H-bl-077-10.0
